Set: AC-06-FB12_0.01uM
Species: Homo sapiens
Database: Harmonizome dataset NIBR DRUG-seq U2OS MoA Box Gene Expression Profiles
Description: Dose=0.01uM, 2,2,2-Trifluoro-N-(4-(2-methoxyphenoxy)phenyl)-N-(pyridin-3-ylmethyl)ethanesulfonamide, mgluR2 Agonists targeting GRM2 (Novartis, 9825084)
Link: https://pubchem.ncbi.nlm.nih.gov/compound/9825084
Set type: drug perturbation
Association: gene-drug perturbation associations by differential expression of gene following drug perturbation
Measurement: gene expression by RNA-seq

Increased expression (1):
- PPDPF (pancreatic progenitor cell differentiation and proliferation factor)
